# ginkgolide-a

Organism: Homo sapiens
Source: Harmonizome dataset LINCS L1000 CMAP Chemical Perturbation Consensus Signatures
Set type: small molecule perturbation
Association: gene-small molecule associations by differential expression of gene following small molecule perturbation
Measurement: gene expression by L1000 assay

Increased expression (4):
PCNA, PAK1, CNOT4, CDS2

Decreased expression (3):
MAMLD1, CASP2, TRAPPC3
